Organism: Homo sapiens
Source: Enrichr library LINCS L1000 Chem Pert
Set type: genes differentially expressed after treatment with a drug or compound
Resource: https://clue.io/

Up-regulated or higher (18):
ALDH3A1, CEACAM6, HSPA6, HSPA1A, AKR1C3, DDAH2, TSPAN6, CD200, PLPP3, BAG3, SOSTDC1, SLC5A3, JCHAIN, ADRB2, HMOX1, DNAJB1, FGG, PENK

Down-regulated or lower (24):
ANOS1 BASP1 CAMK2N1 CCL2 COL1A1 COL1A2 COL3A1 COL5A1 COL6A3 COLEC12 FN1 GATA3 GJA1 GNAS KANK1 MRPS16 NT5E PEG10 PPP3CA PTX3 RARRES1 ROBO1 THBS2 TIMM9

Gene list: LJP005 SKBR3 3H-withaferin-a-0.37
